# GSE196699_2_v_6_prdm16_mouse

Organism: Mus musculus (genes given as human orthologs)
Source: Harmonizome dataset RummaGEO Gene Perturbation Signatures
Set type: gene perturbation
Association: gene-gene perturbation associations by differential expression of genes across RNA-seq samples from NCBI GEO
Measurement: gene expression by RNA-seq

wt+shscr+vehicle inguinal white adipoctyes mrna rep. strain c57bl/6 wild type perturbation scramble shrna vehicle adipocytes vs prdm16 ko+shappbp2+vehicle inguinal white adipoctyes mrna rep. strain c57bl/6 knockout perturbation appbp2 shrna vehicle adipocytes (RummaGEO, )

Increased expression (536):
ABCA1, ABCC3, ABCG1, ABHD4, ACAP2, ACBD5, ACOT11, ACSL4, ACSS2, ACTR1A, ADAMTS5, ADAMTS9, ADCY7, ADD3, ADGRD1, ADH1C, AEBP1, AKR1A1, ALCAM, ALDH4A1, ANG, ANGPT4, AP1S2, AP2B1, AP5S1,
APOBEC1, APOBEC3H, APOD, ARHGAP27, ARID3C, ARID4B, ARL5B, ARSI, ASCL2, ASPG, ASS1, ATG13, ATOSB, ATP1B3, ATP6V0A1, ATP6V0D1, ATP6V1A, ATP6V1B2, AZIN2, B2M, B4GALT5, BACE2, BAG3, BAK1, BATF,
BAZ2A, BBX, BCL2L1, BHLHE40, BIN3, BOC, BRINP3, BTRC, C1QTNF6, CA8, CACNA2D2, CADM4, CALR, CAMSAP1, CAPN6, CAPS2, CARHSP1, CCDC3, CCDC80, CCNG1, CCNI, CCRL2, CD24, CD55, CD81,
CDAN1, CDC42BPG, CDKL2, CDS2, CELF5, CENPE, CENPL, CEP128, CERCAM, CFAP36, CGNL1, CHMP2B, CHP1, CITED2, CMPK2, CNNM1, CNOT12, COL11A1, COL12A1, COL22A1, COL8A1, COMMD3, COPS7B, CPAP, CPE,
CPEB4, CPXM1, CPZ, CRIP2, CRIPTO, CRYBG1, CTPS2, CTSA, CTSO, CXCL14, CXXC5, CYB5A, CYBC1, CYGB, CYP19A1, CYP51A1, DACT1, DALRD3, DAP, DCAF7, DCBLD2, DCXR, DDHD1, DEPDC7, DGKA,
DGLUCY, DHRS3, DHX58, DKK3, DMPK, DNAH12, DNAJB12, DNAJC10, DNASE1L1, DOK7, DPEP1, DPM1, DPT, DUSP14, DUSP19, DYNC1I2, EBP, EEIG2, EFEMP2, EFNA3, EHBP1, EHD4, EIF4EBP2, EMILIN2, ENTPD7,
ENTREP1, EPHX1, ERCC5, ERG28, EXD2, EZR, F11R, F13A1, FAM110A, FAM234A, FBXO32, FECH, FGF10, FGF2, FGF7, FGL2, FIBIN, FLCN, FLRT2, FMO2, FMO3, FMO4, FRK, FUCA1, FUCA2,
FZD1, FZD6, GABRA3, GALK2, GALM, GAS6, GBA1, GDA, GDF10, GDPD2, GGT5, GLA, GNA13, GNPDA1, GNS, GPCPD1, GPR137B, GPX3, GREB1, GRIA3, GRN, GSN, GSS, GSTO1, GSTT1,
GULP1, GYG1, HAND2, HAS1, HAS2, HAUS2, HAVCR2, HCN1, HDAC4, HMOX1, HSD17B7, HSPA4, HTATIP2, HTRA3, ICMT, IDH1, IDNK, IFIH1, IGF1, IGF2BP1, IGFBP3, IGFBP5, IL1R2, IL1RN, IL4R,
INPP1, INTS7, IRAK3, IRGQ, ISLR, ITGA2, ITGBL1, ITPRID2, JADE2, KCNE4, KCNJ15, KDR, KIF13B, KIF4A, KIZ, KLF2, KLHL24, KPNA1, LAMA2, LAMC2, LAMP1, LAPTM4B, LARP4B, LBP, LDLR,
LDLRAP1, LGALS3BP, LGR4, LMBRD1, LMO7, LOX, LPL, LRP10, LRP4, LYNX1, MAGEE1, MAMDC2, MAN1A1, MAN1C1, MAOA, MAOB, MAP1A, MAP1LC3B, MAP7D2, MAPKAPK3, MAPRE1, MARCKS, MASP1, MATN2, MED16,
MEF2D, MEGF10, MFSD1, MGAT4B, MLANA, MLEC, MMP13, MMP15, MPP1, MYLK, MYO6, NAGPA, NEO1, NEU4, NEURL1, NEUROD2, NFATC4, NFKBIZ, NGFR, NHLRC2, NHLRC3, NKIRAS2, NPEPL1, NPY1R, NQO1,
NR4A1, NR4A2, NR4A3, NRCAM, NSDHL, NUDT2, NUSAP1, NXN, OAS3, OGN, OLFML3, OLR1, OMD, OPHN1, PAPPA2, PARPBP, PBX1, PCDH1, PCGF2, PCOLCE2, PCYT1A, PDE7B, PDE8B, PDGFD, PEF1,
PEX11G, PGAP6, PGF, PGR, PHF19, PHF20L1, PHOSPHO1, PI15, PIF1, PIGS, PKIG, PLA2G12B, PLEKHA2, PLEKHA3, PLIN4, PLPP3, PLSCR4, PLTP, PLXDC2, PMP22, POSTN, POU6F1, PPEF1, PPP3R1, PRDX5,
PRELP, PREX2, PRG4, PRKAR2A, PRKG2, PRNP, PRRG4, PTCH2, PTGER3, PTGES, PTGS1, PTP4A1, RAB14, RABEP1, RAI14, RAI2, RALB, RAP2A, RARA, RASGEF1B, RASSF2, RBBP9, RBM43, RBM47, RCAN2,
RDH10, RECK, RELL1, RFK, RFNG, RGS2, RGS7BP, RHOD, RIN3, RIPK3, RNASE1, RNASE4, RNF128, RNF181, RNF185, RNF186, ROM1, RRM2, RSAD2, RSPO2, RTP4, RYBP, SAMD5, SAMD8, SAMHD1,
SAMTOR, SASH1, SCARA5, SCARB1, SCARB2, SCG2, SCN1B, SCN7A, SEC14L1, SECISBP2L, SELENOP, SEMA3A, SEMA3D, SESTD1, SFRP1, SH3BP5, SHOX2, SKIC2, SKIL, SLC10A6, SLC16A1, SLC17A8, SLC18A1, SLC25A16, SLC25A25,
SLC27A3, SLC2A9, SLC37A2, SLC40A1, SLC50A1, SLC5A7, SLC66A3, SLK, SMARCA1, SMIM14, SMOC2, SNAI2, SOCS2, SORBS2, SP100, SPARCL1, SPC25, SPOCK2, SPON2, SPP1, SRGAP1, SRPX, SRXN1, ST6GALNAC6, STAC2,
STAM, STAM2, STARD4, STEAP3, STK4, STK40, STOM, STRBP, STXBP1, SYBU, SYNM, SYTL1, SYTL5, TAP1, TBC1D13, TCN2, TCP11L1, TEF, TEK, TENT5A, TENT5C, TERF2IP, TEX2, TGFBR3, THBD,
THY1, TINAGL1, TLR4, TM7SF2, TMED10, TMEM100, TMEM106A, TMEM140, TMEM156, TMEM164, TMEM45A, TMEM53, TMEM64, TMEM87B, TMEM98, TNFRSF10B, TNFRSF11B, TNFRSF1A, TNIP1, TNXB, TOP1, TOR1B, TP53INP2, TPBG, TPP1,
TRH, TRIB2, TRIM11, TRIM25, TRNP1, TSC22D1, TSPAN7, TTC39C, TULP4, TXNIP, TYRO3, UBE2H, UBE2I, UBXN2B, UGP2, UHRF2, ULK1, UNC119B, UNC93B1, USP2, USP21, VAMP3, VDR, VMP1, VPS18,
VPS41, WASHC2C, WBP2, WDR35, WDR90, XDH, YIPF3, YWHAB, ZBTB16, ZKSCAN5, ZNF217

Decreased expression (477):
TCOF1, FGF21, DCTN3, PLOD1, OLFML2A, PYCR1, MPHOSPH9, CHRM2, BACH2, KIF1B, PMPCB, RTL1, HNRNPR, MTHFD2, TXNRD3, SDK1, CARS1, CDK17, POLR3B, HMGA1, RNF19A, MBOAT1, PPP1R18, PGBD5, HS6ST2,
CCN2, VASH2, AIF1L, CDO1, PCDHGA12, APPBP2, SLC38A2, SEPTIN3, AKAP1, MBTPS1, TXNRD1, TAF2, BMS1, AGRN, RPS6KA6, CTH, MAP6, BCAT1, AOPEP, GJD3, TRAM1L1, MYO1B, FMR1, AGAP2, USP36,
PLXNC1, PLPP1, SLC38A1, SLC1A3, NOL8, BTBD9, PNPLA2, TNK2, LPCAT1, PAG1, CAND2, DLST, DSCAM, ADAMTS17, PPARGC1A, FANCB, PODXL2, GLRX3, PFKFB3, UNC5C, SYDE2, CHD7, SPIRE1, RUNX1, VASN,
SLC16A10, ATF6, TTC27, FKBP9, SRMS, NARS2, FNDC1, WWC1, GOLGA3, HS6ST3, TSC22D2, CHTOP, DGKH, CCN1, BAHCC1, KPNB1, NOL10, JRK, SLC2A10, SOAT1, ADAMTS2, ELOVL6, TAGLN2, PCDH19, FASN,
AK4, C9orf72, GATM, ANKRD27, DGAT2, RAB6B, MICALL2, YEATS4, MAP2, TSPAN33, DYNLT2, SHC4, SINHCAF, KDM5A, KCTD5, SMAD1, DCLK1, GPT2, ATIC, CHAC1, MSLN, SERPINE1, PA2G4, LRRTM2, DGCR8,
NXPH3, BSN, GNG2, LSM14A, NES, MTHFSD, TENT2, TRIM71, SNX10, ZBTB10, LINGO2, SRM, EPHX2, DAAM2, GALNT18, APCDD1, RND1, CDT1, SORBS1, FHDC1, ERC2, ATP2A3, NPTX1, SLC7A11, PARD3B,
SORT1, SYNJ2, DDX17, RASSF8, SERPINE2, LBH, FLNC, GABRA4, CIDEC, FAM13C, KLHDC8A, KCNAB1, AFDN, WDR59, TMEM201, POLG, NCKAP1, GREM2, RMND5A, PCNX1, FGFR2, EIF5A2, CCT5, HDGFL3, MDN1,
ANKRD6, CMBL, CDCA7, CHCHD3, IARS1, KIT, FSTL4, UCK2, ACTA2, GNAO1, CLUH, RGS17, MAP1B, MTSS2, ANKRD50, KLHL29, RPLP0, KHDRBS3, PHLPP1, ZBTB7C, CIDEA, ARID5A, NRAS, TBC1D16, PAWR,
ADAMTSL3, ASPRV1, SOCS5, CREG1, TFDP1, TGFBR1, ITGA3, JAG1, NPTXR, GFM1, COL27A1, ASPHD1, CLSTN3, DDX10, SHMT2, ARID5B, EIF2A, LTBP3, PABPC4, ACACB, ITPRIPL2, CCBE1, ELOVL3, ACO2, SUGP2,
ZNF706, SLC7A6, E2F4, ETS1, PARD3, NEXMIF, ENPP1, MEST, MYBBP1A, PLCXD2, LRATD2, MPZL1, SYS1, CDH3, STK33, ACVRL1, PCYOX1L, CAMK1D, IGSF3, PSAT1, ASPNAT, KCTD15, FNDC4, OR14J1, RBM26,
CNN2, CCN4, DDHD2, ERO1A, CAMK2G, MMP2, RASGRF1, PCDH7, SLC35G1, H6PD, POGK, BICD2, NSG1, EPAS1, SUN1, CTDP1, DCTD, ABHD17C, AUTS2, TSPAN15, DENND2B, CRISPLD2, BMPER, ASNS, ITPR1,
CERS4, NPAS4, TRIM66, VCL, ALDH18A1, DLGAP1, SHMT1, SEMA4B, NGEF, OXSR1, ALPL, LRRC8B, FUBP1, PIK3CD, FSTL1, SERPINH1, GPAT3, COTL1, SLC25A5, NOP58, ADGRG6, ANAPC5, CDKN1C, SNTB1, CCAR2,
GFOD1, ALKBH1, THOP1, CCND2, PTPRF, PDGFC, DCHS1, XPOT, GRAMD4, TNIK, AHRR, SLC4A8, ITGA9, LARP4, PTCD3, CIART, NCS1, TUBA1B, CEMIP, TEAD1, B4GALT2, DNAH17, ASPHD2, P2RX3, TET3,
TLCD3B, SLC7A5, AARD, IGF2, WDR43, EPHB2, MAML3, UNC5B, FOXS1, LRRC8C, SERTAD2, CNN1, SYTL2, ITGB3, RBPJ, LSP1, CXADR, KLF5, SLC19A1, PTPRS, NTN1, NFIB, YIF1B, TMCO1, PPP1R15A,
CSNK2A2, FKBP14, PEG10, FAM131B, ARHGAP24, SLC14A1, PPARA, PUS7, CIMAP1C, COL15A1, RRP12, CFAP73, GREM1, MSX1, PPAT, SERPINF1, TFRC, ESYT1, SKI, MSRB3, ACSL1, GTF2A1, TENM3, THSD7A, FBLN1,
ZFPM2, EI24, PTPN21, GCN1, SLC43A1, CLSTN1, ARHGEF10, ALDH1L2, HERC3, KIF26B, MCM7, SLC7A1, MAT2A, NSD2, DGKK, DDI2, HSF1, THSD1, EDIL3, C18orf54, TPCN1, SMYD5, RASSF7, RUVBL2, ZBTB41,
NETO2, FRAT1, FNBP1L, PIEZO2, DOCK1, ACO1, MDC1, PGM2L1, KCNJ6, IPO7, CACNG7, EIF4ENIF1, UCP1, DMXL2, SEMA7A, VLDLR, ITGAV, DLK1, NKD2, PLCL2, SDC3, BCAR1, RGMA, PRMT1, NFYC,
FNDC5, KLHL22, EPB41L1, FABP12, NPNT, TANGO6, MCC, OSBP, ERCC8, FABP5, RRP8, KCTD10, SDHD, CRIM1, HMCN1, KCTD6, PRR33, GCFC2, NLE1, GLCE, FSCN1, REM1, YAE1, CHDH, JMY,
EPRS1, TENM4, GJB2, TRIM46, N4BP2, FBN2, MORC4, TMEM120A, PRKAA2, QTRT2, TAF5L, EML5, DLAT, HYCC2, GFRA3, ZDHHC15, KLF13, HSPA2, TJP2, WDR93, PTPRN, HAP1, BCL7C, PENK, FANCA,
ZNF827, CSRNP2

Study: GSE196699
Link: https://rummageo.com/term-search?q=GSE196699
